Organism: Homo sapiens
Source: Harmonizome dataset Carcinogenome Chemical Perturbation Carcinogenicity Signatures
Set type: small molecule perturbation
Association: gene-small molecule perturbation associations by differential expression of gene following small molecule perturbation
Measurement: gene expression by L1000 assay

Increased expression (38):
UBQLN2 RPP38 LCN2 NUDT9 NOTCH1 EPHB2 INPP4B P4HTM MLLT11 MEF2C EZH2 ABHD6 EPN2 FASTKD5 COL11A1 SRC CYCS COMMD3-BMI1 MTERF3 PLEKHJ1 MAST2 GPATCH8 CEBPZ JADE2 CEMIP2
HLA-DRA IKBKE DNAJC1 MEMO1 SERPINF1 ADAT1 COQ8A KDSR DIPK1A ADAM10 FAM8A1 SLC25A46 RNF167

Decreased expression (43):
- CD320 (CD320 molecule)
- CDC20 (cell division cycle 20)
- IARS2 (isoleucyl-tRNA synthetase 2, mitochondrial)
- YTHDF1 (YTH N6-methyladenosine RNA binding protein F1)
- GRWD1 (glutamate rich WD repeat containing 1)
- USP6NL (USP6 N-terminal like)
- GNAS (GNAS complex locus)
- ACAA1 (acetyl-CoA acyltransferase 1)
- ANO3 (anoctamin 3)
- AZGP1 (alpha-2-glycoprotein 1, zinc-binding)
- HMG20B (high mobility group 20B)
- TLCD3A (TLC domain containing 3A)
- RPE65 (retinoid isomerohydrolase RPE65)
- EDDM3A (epididymal protein 3A)
- PRPF4 (pre-mRNA splicing tri-snRNP complex factor PRPF4)
- SCN9A (sodium voltage-gated channel alpha subunit 9)
- DMRT1 (doublesex and mab-3 related transcription factor 1)
- DUSP2 (dual specificity phosphatase 2)
- EDDM3B (epididymal protein 3B)
- TRAPPC6A (trafficking protein particle complex subunit 6A)
- CCN6 (cellular communication network factor 6)
- HOXD9 (homeobox D9)
- ZNF492 (zinc finger protein 492)
- NAA11 (N-alpha-acetyltransferase 11, NatA catalytic subunit)
- TNFRSF11B (TNF receptor superfamily member 11b)
- ADAM7 (ADAM metallopeptidase domain 7)
- CRISP1 (cysteine rich secretory protein 1)
- KANSL1L (KAT8 regulatory NSL complex subunit 1 like)
- DPPA4 (developmental pluripotency associated 4)
- DRD1 (dopamine receptor D1)
- LOC105379278 (putative tyrosine-protein phosphatase TPTE)
- WWC2 (WW and C2 domain containing 2)
- MAGEB4 (MAGE family member B4)
- ALPL (alkaline phosphatase, biomineralization associated)
- DDIT4 (DNA damage inducible transcript 4)
- EYA1 (EYA transcriptional coactivator and phosphatase 1)
- TAGLN2 (transgelin 2)
- EMCN (endomucin)
- SLCO4C1 (solute carrier organic anion transporter family member 4C1)
- ALAS1 (5'-aminolevulinate synthase 1)
- HOXC5 (homeobox C5)
- DEFB126 (defensin beta 126)
- BCAS3 (BCAS3 microtubule associated cell migration factor)

Set: CRCGN011_HEPG2_24H:A03
DMSO perturbation at 24 h in HEPG2 (Carcinogenome)
